Volasertib_SNU-1
Homo sapiens, Harmonizome dataset Tahoe Therapeutics Tahoe 100M Perturbation Atlas

Volasertib perturbation in SNU-1 cell line (Tahoe Therapeutics)

Set type: drug perturbation
Association: gene-drug perturbation associations by differential expression of gene following drug perturbation
Measurement: gene expression by RNA-seq

Increased expression (100):
PDE4D, HDAC9, IMMP2L, B2M, ZNF608, EEF2, TBC1D5, EZR, MACROD2, ZBTB20, SMYD3, ADAM10, NFAT5, SOX6, PRELID2, SPATS2L, PDGFC, RPL3, TGFBR3, TMEM65, PPP2R2A, RBFOX1, DUSP4, HIVEP2, CDC42BPA,
EIF2AK2, DYRK1A, USP34, MBD5, TXNRD1, RPL14, ARL15, TRIM24, AHCYL2, RFX3, PYGB, PTPRG, RPS2, SBF2, PPP3CA, FER, DOCK1, EIF4B, ZNF148, MYO5C, CRY1, MEIS2, RAB27B, GBE1, TRIP12,
DGKH, FOXP1, DOCK3, MLIP, APP, JMJD1C, RERE, MNAT1, AMOTL2, ATXN1, BCKDHB, ZNF292, USP47, ITGA6, CORO1C, BBS9, DHX15, FNIP1, SAMD4A, APLP2, HNRNPA1, PTK2, EIF4A2, ARB2A, CTNND1,
KIAA1328, STAT1, METTL15, FHIT, YLPM1, CTNNB1, PCBP2, TBL1XR1, ANK2, BCAS3, FMN1, TNRC6A, PLK2, LRBA, ERBIN, LUC7L3, MACF1, TMEM14B, LRRC7, HSPA8, VPS13B, ETS1, GIGYF2, ZMYM2, NRDC

Decreased expression (100):
- PTMA (prothymosin alpha)
- GAPDH (glyceraldehyde-3-phosphate dehydrogenase)
- HSPA5 (heat shock protein family A (Hsp70) member 5)
- HSP90B1 (heat shock protein 90 beta family member 1)
- B3GALT1 (beta-1,3-galactosyltransferase 1)
- CPED1 (cadherin like and PC-esterase domain containing 1)
- AHNAK (AHNAK nucleoprotein)
- INPP4B (inositol polyphosphate-4-phosphatase type II B)
- TPT1 (tumor protein, translationally-controlled 1)
- RPS6 (ribosomal protein S6)
- RPL35A (ribosomal protein L35a)
- RBMS3 (RNA binding motif single stranded interacting protein 3)
- TNFRSF11B (TNF receptor superfamily member 11b)
- BMP10 (bone morphogenetic protein 10)
- ACTG1 (actin gamma 1)
- RPS8 (ribosomal protein S8)
- SCD (stearoyl-CoA desaturase)
- RPLP1 (ribosomal protein lateral stalk subunit P1)
- DLG1 (discs large MAGUK scaffold protein 1)
- ARL4C (ARF like GTPase 4C)
- MTHFD1L (methylenetetrahydrofolate dehydrogenase (NADP+ dependent) 1 like)
- CCND1 (cyclin D1)
- LOC112694756 (uncharaterized LOC112694756)
- HSPB1 (heat shock protein family B (small) member 1)
- RPL34 (ribosomal protein L34)
- CACNB4 (calcium voltage-gated channel auxiliary subunit beta 4)
- TM4SF1 (transmembrane 4 L six family member 1)
- NPAS2 (neuronal PAS domain protein 2)
- EBNA1BP2 (EBNA1 binding protein 2)
- MINDY2 (MINDY lysine 48 deubiquitinase 2)
- MYL12B (myosin light chain 12B)
- CAMKMT (calmodulin-lysine N-methyltransferase)
- SLC1A3 (solute carrier family 1 member 3)
- GNAS (GNAS complex locus)
- LDHA (lactate dehydrogenase A)
- S100A4 (S100 calcium binding protein A4)
- PFN1 (profilin 1)
- DIAPH3 (diaphanous related formin 3)
- HSPD1 (heat shock protein family D (Hsp60) member 1)
- HSP90AA1 (heat shock protein 90 alpha family class A member 1)
- RSL1D1 (ribosomal L1 domain containing 1)
- S100A6 (S100 calcium binding protein A6)
- HSPH1 (heat shock protein family H (Hsp110) member 1)
- RPS19 (ribosomal protein S19)
- RPS25 (ribosomal protein S25)
- RPL19 (ribosomal protein L19)
- GLI2 (GLI family zinc finger 2)
- S100A10 (S100 calcium binding protein A10)
- GNB1 (G protein subunit beta 1)
- TPI1 (triosephosphate isomerase 1)
- EPS8 (EGFR pathway substrate 8, signaling adaptor)
- POTEF (POTE ankyrin domain family member F)
- KPNB1 (karyopherin subunit beta 1)
- RPLP2 (ribosomal protein lateral stalk subunit P2)
- MKI67 (marker of proliferation Ki-67)
- SMNDC1 (survival motor neuron domain containing 1)
- SLC38A2 (solute carrier family 38 member 2)
- PDE4B (phosphodiesterase 4B)
- MAP4 (microtubule associated protein 4)
- IRF2BP2 (interferon regulatory factor 2 binding protein 2)
- S100A9 (S100 calcium binding protein A9)
- RPS24 (ribosomal protein S24)
- RPL31 (ribosomal protein L31)
- RPL35 (ribosomal protein L35)
- ZNF217 (zinc finger protein 217)
- HMGB1 (high mobility group box 1)
- RPL7A (ribosomal protein L7a)
- EIF1 (eukaryotic translation initiation factor 1)
- RPL26 (ribosomal protein L26)
- RPL12 (ribosomal protein L12)
- PGK1 (phosphoglycerate kinase 1)
- CALM2 (calmodulin 2)
- TPM4 (tropomyosin 4)
- NUFIP2 (nuclear FMR1 interacting protein 2)
- PTTG1IP (PTTG1 interacting protein)
- RPLP0 (ribosomal protein lateral stalk subunit P0)
- ERO1A (endoplasmic reticulum oxidoreductase 1 alpha)
- VDAC1 (voltage dependent anion channel 1)
- WSB1 (WD repeat and SOCS box containing 1)
- CCNI (cyclin I)
- HEG1 (heart development protein with EGF like domains 1)
- RPS14 (ribosomal protein S14)
- LMAN1 (lectin, mannose binding 1)
- YWHAZ (tyrosine 3-monooxygenase/tryptophan 5-monooxygenase activation protein zeta)
- NFIA (nuclear factor I A)
- HMGA1 (high mobility group AT-hook 1)
- NEBL (nebulette)
- RPL10A (ribosomal protein L10a)
- RBPJ (recombination signal binding protein for immunoglobulin kappa J region)
- UNC13A (unc-13 homolog A)
- TUBA1B (tubulin alpha 1b)
- EEF1A1 (eukaryotic translation elongation factor 1 alpha 1)
- RPS16 (ribosomal protein S16)
- DEK (DEK proto-oncogene)
- HJURP (Holliday junction recognition protein)
- ONECUT2 (one cut homeobox 2)
- KHDRBS1 (KH RNA binding domain containing, signal transduction associated 1)
- RPL18 (ribosomal protein L18)
- ARL6IP1 (ARL6 interacting reticulophagy regulator 1)
- PPDPF (pancreatic progenitor cell differentiation and proliferation factor)
